Organism: Mus musculus
Source: BioGRID ORCS
Library: Mouse druggable genome (Elledge, 2021) (CRISPRn, knockout, Cas9)
Format: Pool, positive selection
Genes scored: 7253
Analysis: MaGeCK
Hit criterion: Score.4 (FDR) < 0.1
Study: Martin TD (2021), PMID 34529489

Hits (40):
- Men1 (multiple endocrine neoplasia 1): Rank 1
- Pten (phosphatase and tensin homolog): Rank 2
- Traf3 (TNF receptor-associated factor 3): Rank 3
- Trim28 (tripartite motif-containing 28): Rank 4
- Pawr (pro-apoptotic WT1 regulator): Rank 5
- Ddit4 (DNA-damage-inducible transcript 4): Rank 6
- Usp34 (ubiquitin specific peptidase 34): Rank 7
- Tada1 (transcriptional adaptor 1): Rank 8
- Atg5 (autophagy related 5): Rank 9
- Lztr1 (leucine-zipper-like transcriptional regulator, 1): Rank 10
- Kif2a (kinesin family member 2A): Rank 11
- Pcgf1 (polycomb group ring finger 1): Rank 12
- Gls (glutaminase): Rank 13
- Tada2b (transcriptional adaptor 2B): Rank 14
- Tsc2 (TSC complex subunit 2): Rank 15
- Tsc1 (TSC complex subunit 1): Rank 16
- Usp22 (ubiquitin specific peptidase 22): Rank 17
- Kdm2b (lysine (K)-specific demethylase 2B): Rank 18
- Lhfpl2 (lipoma HMGIC fusion partner-like 2): Rank 19
- Nprl3 (nitrogen permease regulator-like 3): Rank 20
- Dot1l (DOT1 like histone lysine methyltransferase): Rank 21
- Dcaf17 (DDB1 and CUL4 associated factor 17): Rank 22
- Lats2 (large tumor suppressor 2): Rank 23
- Hs3st3a1 (heparan sulfate (glucosamine) 3-O-sulfotransferase 3A1): Rank 24
- Rab33b (RAB33B, member RAS oncogene family): Rank 25
- Nfkb2 (nuclear factor of kappa light polypeptide gene enhancer in B cells 2, p49/p100): Rank 26
- Tubb6 (tubulin, beta 6 class V): Rank 27
- Gpr152 (G protein-coupled receptor 152): Rank 28
- Slc35d3 (solute carrier family 35, member D3): Rank 29
- Ubqln1 (ubiquilin 1): Rank 30
- Glyr1 (glyoxylate reductase 1 homolog (Arabidopsis)): Rank 31
- Kpna4 (karyopherin subunit alpha 4): Rank 32
- Magi1 (membrane associated guanylate kinase, WW and PDZ domain containing 1): Rank 33
- Khsrp (KH-type splicing regulatory protein): Rank 34
- Kcnmb4 (potassium large conductance calcium-activated channel, subfamily M, beta member 4): Rank 35
- Smarcd1 (SWI/SNF related BAF chromatin remodeling complex subunit D1): Rank 36
- Slc2a6 (solute carrier family 2 (facilitated glucose transporter), member 6): Rank 37
- Kat6a (K(lysine) acetyltransferase 6A): Rank 38
- Wsb1 (WD repeat and SOCS box-containing 1): Rank 39
- Lats1 (large tumor suppressor): Rank 40

Screen: Growth inhibition genes in vitro in 4T1
Hit genes are enriched upon KO in 4T1 cells grown in vitro
Cells: 4T1 (Breast Adenocarcinoma Cell Line)
Setup: Timecourse, 10 Doublings
Phenotype: cell proliferation
